# Interferon-Induced Exonuclease Isg20 Exerts GSE115729 2

Organism: Mus musculus
Source: Enrichr library RNAseq Automatic GEO Signatures Mouse
Set type: genes differentially expressed between conditions of a GEO RNA-seq study

Up-regulated or higher (250):
6820431F20Rik, Adam8, Adgrg2, Ahr, Akap11, Alkbh8, Amd2, Ankrd28, Apln, Apol7e, Appl2, Arhgap5, Arhgef6, Armcx4, Asah1, Ass1, Atl3, Atm, Atp6v0a1, Avl9, Azin1, B230219D22Rik, Bcap29, Bdh2, Bltp1,
Bmpr1a, Brca1, C1s1, Cap2, Capn7, Cbx3, Cbx5, Ccdc47, Ccdc88a, Cd109, Cd164, Cd59a, Cdc27, Cenpk, Cfl2, Cftr, Chm, Chpt1, Chst15, Cln5, Clu, Crabp2, Cyp2j6, Cyp4v3, Cyp7b1,
Dbt, Ddx5, Depdc1a, Dhx36, Dnajc13, Dock8, Dpp8, Dync2h1, Eea1, Ehd3, Eif2ak2, Ell2, Elmod2, Enpp2, Enpp4, Enpp5, Erbin, Etnk1, Evi2a, Exoc5, F8, Fam199x, Fam8a1, Fnbp1l, Fnip1,
Frk, G2e3, Galnt4, Gcc2, Ghr, Ginm1, Gm10171, Gm10182, Gm10288, Gm13230, Gm14325, Gm14393, Gm14399, Gm15899, Gm28438, Gm28439, Gm4631, Gm4924, Gm6483, Gm9531, GM9747, Gm9923, Gpbp1, Gstt1, Gstt3,
Gulp1, Hells, Hmga2, Hook3, Hsf2, Igsf10, Il13ra1, Il1rl1, Isg20, Katnbl1, Kctd12b, Kitl, Klhl24, Lama2, Lamp2, Larp4, Lrp11, Lrrc32, Lrrc58, Ltn1, Lztfl1, Man2a1, Meis2, Mospd1, Mr1,
mt-Co1, mt-Co3, mt-Nd3, Mtrnr2l7, Myo5a, Mzt1, Naa15, Nbeal1, Nfat5, Nipal1, Nmnat2, Npat, Npy1r, Ogn, Orc4, Otor, Papss2, Pcdhb16, Pcdhb9, Pcmtd1, Pcmtd2, Pdcd5-ps, Phkb, Phldb2, Phyh,
Pik3ca, Pkia, Prkg2, Pros1, Prps2, Pten, Ptges3-ps, Purb, Rad17, Raet1e, Ranbp2, Ranbp6, Rasa2, Reep3, Resf1, Rhobtb3, Rictor, Rin2, Rnf13, Rnf150, Rock2, Rpl22l1, Rps12l1, Rps13-ps2, Rps27a-ps3,
S100a16, Sacm1l, Sacs, Samd8, Samd9l, Scaf11, Scai, Scoc, Selenop, Septin7, Serpinb9b, Sh3bgrl, Siae, Slc25a36, Slc30a4, Slc35a3, Slc5a3, Slf1, Slfn9, Smarca2, Smc6, Smim10l1, Smim15, Snx10, Spcs3,
Tgfa, Thoc2, Tiparp, Tm9sf2, Tmem106b, Tmem45a, Tmem47, Tmsb15l, Tmtc3, Togaram1, Trim2, Trim23, Trim59, Trip4, Trpm7, Ttc14, Ube2v2, Ugp2, Vamp7, Vipr1, Vps13b, Vwa5a, Xiap, Xrn1, Zbtb16,
Zbtb20, Zbtb26, Zdhhc20, Zfp1004, Zfp1009, Zfp120, Zfp266, Zfp345, Zfp36l1, Zfp422, Zfp458, Zfp626, Zfp65, Zfp758, Zfp820, Zfp874b, Zfp942, Zfp944, Zfp946, Zfp958, Zfp960, Zfp961, Zfp966, Zfp974, Zfp985

Down-regulated or lower (250):
Abhd11, Abhd8, Acads, Acot7, Acta2, Adra1d, Adrm1, Aff3, Agap3, Aip, Ankle1, Apbb1, Apol7b, Arhgdia, Atp5f1d, Atp5mc1, Bak1, Bcar1, Bcl7b, Bok, Capn10, Ccdc102a, Ccdc107, Ccdc124, Ccdc85c,
Cdc20, Cdc37, Cdkn2c, Cenpm, Chpf2, Clk3, Clmb, Cnn1, Csrp1, Ctu2, Cxxc1, Dact2, Dapk3, Dcaf15, Dctpp1, Ddr1, Ddx54, Dhcr24, Dohh, Dpm3, Drap1, Dvl1, Egfl7, Egln2, Eif4g3,
Emilin2, Eno1, Eno1b, Erf, Eva1b, Exosc4, F930015N05Rik, Fance, Fetub, Fkbp2, Fscn1, Gadd45gip1, Gale, Galk1, Gapdh, Gas2l1, Gcat, Get4, Gga1, Gm10382, Gm13285, Gm13394, Gm13889, Gm15725, GM20390,
Gm38356, GM42742, Gm7887, Gm8325, Gm9800, Gnb2, H2ac10, H2ac11, H2ac12, H2ac13, H2ac15, H2ac20, H2ac22, H2ac6, H2af-ps2, H2aj, H2bc12, H2bc4, H2bc7, H2bc8, H2bc9, H3c1, H3c11, H3c13, H3c15,
H3c2, H3c4, H3c7, H3c8, H4c1, H4c14, H4c16, H4c18, H4c3, H4c4, H4c6, H4c8, H4c9, Hcfc1r1, HIST1H2AP, Hspa1b, Hspg2, Igsf8, Inppl1, Ipo13, Irf5, Itga5, Kctd17, Kifc5b, Ldha,
Lfng, Lgals1, Lims2, Lmod1, Lrfn4, Lrrc47, Lsm4, Lurap1l, Mad1l1, Map3k11, Map7d1, Maz, Mbd3, Mcam, Mex3d, Miga2, Mlf2, Mn1, Mpnd, Mrtfa, Mtch1, Mtss2, Mvk, Mybl2, Naa10,
Naa38, Ndn, Ndufa11, Ndufb7, Nfkbil1, Nhp2, Noc2l, Npcd, Nr2c2ap, Nr2f6, Nudt3, P3h1, Park7, Per1, Pex14, Pex39, Pfkl, Phlda3, Pkdcc, Podnl1, Pold2, Polr2e, Polr2i, Polr2l, Psmb6,
Ptms, Pycr3, Rasa4, Rcc2, Riox1, Rnaseh2c, Rpl11, Rpl12, Rpl18, Rpl28, Rpl30-ps9, Rpl36, Rpl37a, Rpl41, Rpl8, Rps14, Rps15, Rps18, Rps18-ps5, Rps2-ps10, Rps21, Runx3, Rxrb, Scrib, Scube3,
Scx, Serf2, Sh3bp1, Shf, Slc1a6, Slc22a23, Slc35e4, Slc52a2, Smg5, Snrpd2, Srebf2, Srf, Srm, Taf8, Tagln, Tbl3, Tbrg4, Tead3, Tesk1, Thbs2, Thoc6, Tjap1, Tmcc2, Tmem121, Tmem132a,
Tomm40, Tpgs1, Tpm2, Trabd, Trim47, Trip6, Trmt112, Tsc22d4, Tsen34, Tssc4, Ttll12, Ttyh3, Uba52rt, Uqcr10, Uqcr11, Uqcrq, Yif1b, Zbtb17, Zbtb7b, Zfp513, Zfp523, Zfp593, Zfp771, Zmat5, Zxda

Study: GSE115729
